Organism: Homo sapiens
Source: Harmonizome dataset Tahoe Therapeutics Tahoe 100M Perturbation Atlas
Set type: drug perturbation
Association: gene-drug perturbation associations by differential expression of gene following drug perturbation
Measurement: gene expression by RNA-seq

Increased expression (100):
- PM20D1 (peptidase M20 domain containing 1)
- FGB (fibrinogen beta chain)
- AKAP12 (A-kinase anchoring protein 12)
- TPM3 (tropomyosin 3)
- PPP3CA (protein phosphatase 3 catalytic subunit alpha)
- NPM1 (nucleophosmin 1)
- HSPA8 (heat shock protein family A (Hsp70) member 8)
- UBC (ubiquitin C)
- HSP90AB1 (heat shock protein 90 alpha family class B member 1)
- TXNRD1 (thioredoxin reductase 1)
- ERRFI1 (ERBB receptor feedback inhibitor 1)
- UBASH3B (ubiquitin associated and SH3 domain containing B)
- EEF1A1 (eukaryotic translation elongation factor 1 alpha 1)
- P4HB (prolyl 4-hydroxylase subunit beta)
- SLC38A2 (solute carrier family 38 member 2)
- VMP1 (vacuole membrane protein 1)
- EEF2 (eukaryotic translation elongation factor 2)
- BRD2 (bromodomain containing 2)
- RPS4Y1 (ribosomal protein S4 Y-linked 1)
- TOP2A (DNA topoisomerase II alpha)
- NTN4 (netrin 4)
- YBX1 (Y-box binding protein 1)
- EIF4B (eukaryotic translation initiation factor 4B)
- APLP2 (amyloid beta precursor like protein 2)
- LANCL1 (LanC like glutathione S-transferase 1)
- PDIA6 (protein disulfide isomerase family A member 6)
- NCEH1 (neutral cholesterol ester hydrolase 1)
- MCL1 (MCL1 apoptosis regulator, BCL2 family member)
- PLS3 (plastin 3)
- SFPQ (splicing factor proline and glutamine rich)
- XRCC5 (X-ray repair cross complementing 5)
- DNAJC5 (DnaJ heat shock protein family (Hsp40) member C5)
- FGG (fibrinogen gamma chain)
- EEF1G (eukaryotic translation elongation factor 1 gamma)
- RPL3 (ribosomal protein L3)
- ARHGEF12 (Rho guanine nucleotide exchange factor 12)
- CRIM1 (cysteine rich transmembrane BMP regulator 1)
- EIF3A (eukaryotic translation initiation factor 3 subunit A)
- MKI67 (marker of proliferation Ki-67)
- RPS27A (ribosomal protein S27a)
- HNRNPUL2 (heterogeneous nuclear ribonucleoprotein U like 2)
- COPA (coat protein complex I subunit alpha)
- STAT3 (signal transducer and activator of transcription 3)
- UBR5 (ubiquitin protein ligase E3 component n-recognin 5)
- NQO1 (NAD(P)H quinone dehydrogenase 1)
- HNRNPH3 (heterogeneous nuclear ribonucleoprotein H3)
- SPTBN1 (spectrin beta, non-erythrocytic 1)
- ERBIN (erbb2 interacting protein)
- TPD52 (tumor protein D52)
- KIF5B (kinesin family member 5B)
- HNRNPA1 (heterogeneous nuclear ribonucleoprotein A1)
- EIF4A1 (eukaryotic translation initiation factor 4A1)
- FGA (fibrinogen alpha chain)
- MSN (moesin)
- PABPC1 (poly(A) binding protein cytoplasmic 1)
- MYH9 (myosin heavy chain 9)
- ASPH (aspartate beta-hydroxylase)
- HIVEP2 (HIVEP zinc finger 2)
- SPAG5 (sperm associated antigen 5)
- MLLT10 (MLLT10 histone lysine methyltransferase DOT1L cofactor)
- PPP6R3 (protein phosphatase 6 regulatory subunit 3)
- SFTPA2 (surfactant protein A2)
- RRM2 (ribonucleotide reductase regulatory subunit M2)
- JMJD1C (jumonji domain containing 1C)
- DLGAP5 (DLG associated protein 5)
- APP (amyloid beta precursor protein)
- AATF (apoptosis antagonizing transcription factor)
- CCT5 (chaperonin containing TCP1 subunit 5)
- PRKDC (protein kinase, DNA-activated, catalytic subunit)
- SMOC1 (SPARC related modular calcium binding 1)
- CALM2 (calmodulin 2)
- HDGF (heparin binding growth factor)
- CALU (calumenin)
- SEMA3C (semaphorin 3C)
- PCBP2 (poly(rC) binding protein 2)
- TPX2 (TPX2 microtubule nucleation factor)
- PPP1R15A (protein phosphatase 1 regulatory subunit 15A)
- XPO1 (exportin 1)
- P4HA1 (prolyl 4-hydroxylase subunit alpha 1)
- LOC102724023 (glutamine amidotransferase class 1 domain containing 3B)
- YTHDC1 (YTH N6-methyladenosine RNA binding protein C1)
- JUN (Jun proto-oncogene, AP-1 transcription factor subunit)
- BCLAF1 (BCL2 associated transcription factor 1)
- PHIP (PHIP subunit of CUL4-Ring ligase complex)
- CKAP5 (cytoskeleton associated protein 5)
- DSCAM (DS cell adhesion molecule)
- INO80 (INO80 complex ATPase subunit)
- ECT2 (epithelial cell transforming 2)
- GNAI1 (G protein subunit alpha i1)
- SRSF5 (serine and arginine rich splicing factor 5)
- GLG1 (golgi glycoprotein 1)
- ACIN1 (apoptotic chromatin condensation inducer 1)
- ARHGAP29 (Rho GTPase activating protein 29)
- RICTOR (RPTOR independent companion of MTOR complex 2)
- PTBP2 (polypyrimidine tract binding protein 2)
- DOCK5 (dedicator of cytokinesis 5)
- TMF1 (TATA element modulatory factor 1)
- CCNY (cyclin Y)
- PRPF8 (pre-mRNA processing factor 8)
- HNRNPC (heterogeneous nuclear ribonucleoprotein C)

Decreased expression (100):
MT2A, ERO1A, ROBO2, GAPDH, PDE4D, IGF2, ACTG1, TFPI2, IER3, VIM, TMSB10, THSD4, PITPNC1, HSPA5, CXCL8, TPT1, COXFA4L3, RPL35A, FNDC3B, RPLP1, RPS21, SLC38A1, PYGL, EIF1, CAVIN1,
MKLN1, S100A10, SHANK2, RPL23, EGFR, RPS24, GNB1, HMGA1, SERPINE2, ZFAND3, RPS8, TFPI, IGFBP3, PLOD2, SRGN, ZNF292, RPL34, NAV3, IGFBP4, S100A11, LGALS1, IMMP2L, USP34, MTHFD1L, NAMPT,
OSMR, HIF1A, PTK2, RPS20, GRAMD1B, S100A6, HLA-B, CALM1, SLC25A37, NAP1L1, COTL1, FTH1, DENND4A, ARHGAP26, RPL26, NEDD4L, RPL38, AGO2, ALCAM, ITGA2, ANXA2, DOCK4, RPS23, RPL30, RPS19,
OLA1, KCNMA1, WWOX, RPS25, RPS29, HMGB1, ARID4B, RPL37A, MAP1B, LMNA, PSMD14, STC1, BIRC3, AK1, MORF4L2, PSMC6, SOD2, SEMA3A, ANGPTL4, RPL36, DHRSX, RAB1A, MYL12B, VDAC1, ARF1

Set: Bicalutamide_NCI-H2030
Bicalutamide perturbation in NCI-H2030 cell line (Tahoe Therapeutics)
